Increased/decreased drug resistance in KMS-28BM, selinexor 40.0 nM
Homo sapiens, BioGRID ORCS

Hit genes with a positive lfc show increased resistance to selinexor|Hit genes with a negative lfc show increased sensitivity to selinexor

Cells: KMS-28BM (Lymphoma or Leukaemia Cell Line)
Setup: Drug Exposure, 42 Days, selinexor 40.0 nM
Phenotype: response to chemicals
Library: Brunello (human) (CRISPRn, knockout, Cas9)
Format: Pool, positive and negative selection
Genes scored: 19115
Analysis: CRISPRBetaBinomial
Hit criterion: Score.2 (p-Value) < 0.01
Study: Kwanten B (2023), PMID 36731340

Hits (170):
- HPRT1: Log2FC 1.13
- LAPTM4A: Log2FC 0.959
- ARRDC3: Log2FC 0.803
- SIPA1L1: Log2FC 0.786
- WWP2: Log2FC 0.757
- SPTA1: Log2FC 0.752
- PAXX: Log2FC 0.709
- SLC1A2: Log2FC 0.681
- ABCC10: Log2FC 0.648
- ATXN1L: Log2FC 0.645
- ZNF426 (zinc finger protein 426): Log2FC 0.549
- PALS2: Log2FC 0.547
- NIPA2 (NIPA magnesium transporter 2): Log2FC 0.544
- COPG1: Log2FC 0.511
- TMEM94: Log2FC 0.465
- NICN1: Log2FC 0.455
- CCDC181: Log2FC 0.451
- VTI1B (vesicle transport through interaction with t-SNAREs 1B): Log2FC 0.443
- CCNDBP1: Log2FC 0.442
- RET: Log2FC 0.434
- EGR2: Log2FC 0.403
- EGFL6: Log2FC 0.357
- RNF183: Log2FC 0.338
- SENP1: Log2FC 0.329
- PCDHB13: Log2FC 0.323
- NKAIN2: Log2FC 0.323
- DNAAF2: Log2FC 0.304
- GNG13 (G protein subunit gamma 13): Log2FC 0.299
- HAT1: Log2FC 0.272
- RASAL1: Log2FC 0.252
- SLC12A2: Log2FC 0.244
- FXR1: Log2FC 0.242
- RGS11: Log2FC 0.24
- STAM2 (signal transducing adaptor molecule 2): Log2FC 0.24
- HDX: Log2FC 0.229
- RGS2: Log2FC 0.216
- ZNF518B: Log2FC 0.212
- DPP4: Log2FC 0.205
- EPHB1: Log2FC 0.199
- XRRA1: Log2FC 0.184
- KRTAP19-2: Log2FC 0.182
- TIMM8B: Log2FC 0.182
- CDK4: Log2FC 0.177
- POGZ (pogo transposable element derived with ZNF domain): Log2FC 0.17
- HNRNPUL1: Log2FC 0.154
- EBP: Log2FC 0.154
- ABLIM3: Log2FC 0.149
- APOBEC3H: Log2FC 0.143
- PEX11A: Log2FC 0.136
- TACO1: Log2FC 0.129
- GCH1: Log2FC 0.12
- CALN1: Log2FC 0.119
- SS18L1: Log2FC 0.115
- ATP1B1: Log2FC 0.102
- AJUBA: Log2FC 0.098
- GAB4: Log2FC 0.0413
- SMYD2: Log2FC 0.0378
- CCN3: Log2FC 0.0359
- TNFRSF25: Log2FC 0.0259
- OR14J1: Log2FC 0.0229
- ARMCX6: Log2FC 0.00853
- HIF1AN: Log2FC 0.0066
- PKD2L1: Log2FC 0.00252
- UGT1A3: Log2FC 0.00164
- ANKRD11: Log2FC -0.00864
- PQBP1: Log2FC -0.0107
- TSC22D4: Log2FC -0.0187
- MAVS: Log2FC -0.032
- CCDC93: Log2FC -0.0323
- ALCAM: Log2FC -0.0337
- ICE1: Log2FC -0.0407
- FBXL21P: Log2FC -0.0428
- RASGRF1: Log2FC -0.046
- PCDH15: Log2FC -0.0495
- AMIGO2: Log2FC -0.0614
- SLC66A3: Log2FC -0.065
- KLRG2: Log2FC -0.0709
- IGFBP4: Log2FC -0.0713
- ZNF416: Log2FC -0.0724
- CNOT12: Log2FC -0.0851
- KCNAB1: Log2FC -0.0907
- RSPH9: Log2FC -0.0917
- OGA: Log2FC -0.0989
- C21orf91: Log2FC -0.101
- SDHA: Log2FC -0.106
- MAOA: Log2FC -0.107
- ADAM30: Log2FC -0.109
- MYO1B: Log2FC -0.116
- CYP4Z1: Log2FC -0.122
- CEP126: Log2FC -0.125
- GAS2L2 (growth arrest specific 2 like 2): Log2FC -0.14
- TMPRSS5: Log2FC -0.142
- C2orf68: Log2FC -0.144
- PLP1 (proteolipid protein 1): Log2FC -0.145
- STKLD1: Log2FC -0.15
- ANKRD11-AS2 (ANKRD11 antisense RNA 2): Log2FC -0.153
- PRXL2B: Log2FC -0.161
- BOD1L2 (biorientation of chromosomes in cell division 1 like 2): Log2FC -0.173
- UBE2Q2: Log2FC -0.199
- PRR23D1: Log2FC -0.203
- SH2D3A: Log2FC -0.221
- MYZAP: Log2FC -0.233
- SYAP1: Log2FC -0.233
- EIPR1: Log2FC -0.236
- CSNK2A2: Log2FC -0.237
- VDAC2: Log2FC -0.241
- SERPINA4 (serpin family A member 4): Log2FC -0.258
- JAG2 (jagged canonical Notch ligand 2): Log2FC -0.258
- CTSZ: Log2FC -0.261
- TBCEL: Log2FC -0.268
- PTPN11: Log2FC -0.268
- FGF20: Log2FC -0.275
- PEX2: Log2FC -0.275
- AQP12B: Log2FC -0.284
- CRHR1: Log2FC -0.286
- DIAPH2: Log2FC -0.298
- SUCLG2: Log2FC -0.304
- TNF (tumor necrosis factor): Log2FC -0.31
- EEA1: Log2FC -0.31
- P2RX7: Log2FC -0.331
- PLIN3: Log2FC -0.342
- KRT83: Log2FC -0.343
- ARMH3: Log2FC -0.346
- VAMP1: Log2FC -0.354
- PIN1: Log2FC -0.355
- OR4F6: Log2FC -0.359
- GID8: Log2FC -0.365
- ZNF410: Log2FC -0.368
- HDAC5: Log2FC -0.375
- BLNK: Log2FC -0.376
- IL17C: Log2FC -0.38
- MARCHF1: Log2FC -0.4
- GYG2: Log2FC -0.415
- BORCS7: Log2FC -0.427
- TMEM101: Log2FC -0.45
- RASSF8: Log2FC -0.452
- LYPD8: Log2FC -0.468
- MAMDC2: Log2FC -0.475
- CSF2: Log2FC -0.476
- TDRD10: Log2FC -0.482
- KBTBD7: Log2FC -0.483
- NDUFAF4: Log2FC -0.492
- GPR173: Log2FC -0.518
- TENM4 (teneurin transmembrane protein 4): Log2FC -0.53
- SLC35A2 (solute carrier family 35 member A2): Log2FC -0.541
- AK6: Log2FC -0.573
- USP17L25: Log2FC -0.603
- DMPK: Log2FC -0.609
- EEF1D: Log2FC -0.613
- ETNK2: Log2FC -0.648
- NME1-NME2 (NME1-NME2 readthrough): Log2FC -0.649
- SLC9A2: Log2FC -0.662
- ITCH: Log2FC -0.673
- TNFAIP8: Log2FC -0.69
- OR4D9: Log2FC -0.704
- ZNF506 (zinc finger protein 506): Log2FC -0.713
- GM2A: Log2FC -0.724
- CTDSP1: Log2FC -0.733
- GPR158 (G protein-coupled receptor 158): Log2FC -0.76
- VPS39: Log2FC -0.789
- RWDD4: Log2FC -0.813
- AP1M1: Log2FC -0.819
- SPRR4: Log2FC -0.822
- EXOSC9: Log2FC -0.903
- OR5H6: Log2FC -0.971
- BCOR: Log2FC -0.973
- INPP5K: Log2FC -1.03
- PDCL (phosducin like): Log2FC -1.06
- UXS1 (UDP-glucuronate decarboxylase 1): Log2FC -1.19
- UBP1: Log2FC -1.39
